lincTNS1 experiment 9
Homo sapiens, LncRNA2Target, expression changes after lncRNA knockdown or overexpression

Genes that go up (986):
A2M, ABCA2, ABCA8, ABCB4, ABCB6, ABCC1, ABHD17C, ACADVL, ACAN, ACAP3, ACOT6, ACOT8, ACTA2, ACTR1B, ADA2, ADAD1, ADAM23, ADAMTS1, ADAMTS2, ADAP1, ADGRA2, ADGRA3, ADGRL2, ADI1, ADORA2A-AS1,
AGPAT1, AHCY, AIRE, AKR1B10, ALDH1A1, ALDH1A3, ALDH1L2, ALG14, ALG9, ALKBH5, ALPK2, AMOT, AMOTL2, AMPD2, ANAPC11, AP5S1, APCDD1L, APRT, APTR, ARHGAP35, ARHGEF17, ARHGEF26, ARID5B, ARL3, ARL9,
ARLNC1, ASB16, ASXL3, ATAT1, ATP10B, ATP6V1E2, ATP8B2, ATPSCKMT, B3GALT2, B4GALT1, B4GALT5, BACE2, BAG6, BAX, BBLN, BCHE, BCKDHA, BCORP1, BGN, BMP1, BRD3, BTBD2, BTG3, C11orf40, C1D,
C1orf226, C2orf81, C3orf70, CACFD1, CACNA1B, CACNA2D2, CACNB3, CACNG7, CAMTA1, CARD10, CARHSP1, CASKIN2, CASP6, CASTOR3P, CAT, CAVIN2, CBLB, CBLN3, CBX2, CCDC140, CCDC146, CCDC159, CCDC3, CCDC80, CCDC85B,
CCL2, CCM2L, CCNB1IP1, CCND2, CCNG1, CCNI, CCP110, CCR5, CCT6B, CD247, CD320, CD5, CDAN1, CDC23, CDC25B, CDC42EP3, CDH10, CDH11, CDH2, CDK14, CDK2AP1, CDK6, CDKN1B, CDO1, CEP95,
CFAP69, CFAP73, CFI, CGN, CHD3, CHMP6, CHODL, CHP1, CHPF2, CHRAC1, CHRM2, CHST14, CHURC1, CKAP4, CLDN14, CLDN7, CLNS1A, CMTM3, CMTM6, CNIH2, CNN3, CNNM2, CNOT2, CNPY3, CNPY4,
COL18A1, COL1A1, COL1A2, COL28A1, COL3A1, COL4A2, COL5A1, COL5A2, COL5A3, COL6A6, COL9A3, COLGALT1, COPG1, COQ5, COX6C, CPE, CPNE2, CPSF3, CPSF4, CPZ, CREBBP, CRELD1, CRLF1, CSDE1, CSNK1G2-AS1,
CST4, CTAGE11P, CTBP1, CTIF, CTNNB1, CTSC, CTXN1, CUEDC1, CWC27, CXCL1, CXCL12, CXCL8, CXXC5, CYP2E1, CYP4X1, CZIB, D2HGDH, DACH1, DACH2, DACT1, DANCR, DCAKD, DCN, DCX, DCXR,
DDB2, DEFB124, DELE1, DENND2B, DEXI, DGCR5, DGCR8, DHRS3, DHRS4-AS1, DHRS9, DIDO1, DIPK2A, DIRAS3, DKFZP586I1420, DLX1, DLX2, DNER, DNM1, DOCK6, DOK5, DPCD, DPY19L1, DPY19L3, DPYD, DRAM1,
DSE, DTX2P1-UPK3BP1-PMS2P11, DUOXA1, DUT, EEF1A2, EEF2, EEF2K, EFNA4, EGFL6, EGR1, EHBP1, EIF2D, EIF3L, EIF4A2, ELF2, ELF4, ELN, EMP2, ENAH, EPB41L2, EPB42, EPC2, EPHA4, EPHB4, EPS8,
ERGIC2, ERGIC3, ETAA1, ETNK2, ETV6, EYA2, FABP4, FAM171A1, FAM20C, FAM229B, FAM78A, FAM89B, FAM95A, FARP1, FASTK, FBLN1, FBLN2, FBLN7, FBN1, FBN3, FBXL12, FCRL4, FDXR, FGD5-AS1, FGL2,
FHIP1A, FHL1, FIBCD1, FKBP7, FLOT1, FMOD, FN3KRP, FNDC1, FOLR2, FOXA1, FST, FSTL1, FZD7, GAA, GABARAPL1, GABRR2, GALNS, GANAB, GAP43, GARIN5B, GARRE1, GAS7, GATA6, GBF1, GCAT,
GDF11, GDNF, GFOD3P, GFPT2, GID8, GLI2, GLIPR2, GLIS3, GLRX5, GNB2, GNG2, GPC1, GPC6, GPR137C, GPR161, GPR37L1, GREM2, GRK3, GRK5, GRTP1, GSR, GSTP1, GUCA1B, GUCD1, GUSB,
GYPA, GZMA, H1-1, H1-10, H1-3, H1-5, H2AC15, H2AZ2, H4C3, HAUS1, HAUS4, HBBP1, HCST, HDAC4, HDLBP, HEG1, HEIH, HHEX, HIC1, HILPDA, HLA-F-AS1, HMCN1, HMG20B, HMX1, HNF1B,
HNRNPA0, HNRNPLL, HNRNPUL1, HNRNPUL2, HOPX, HOXA3, HOXB13, HOXD8, HRC, HRH3, HROB, HSD11B1L, HSD17B6, HSPA2, HSPB6, HSPG2, HTRA1, HTRA3, HUNK, ID2, ID3, IDH2, IER5L, IFNAR1, IFNW1,
IFTAP, IGFBP2, IGFBP3, IGFBP5, IGLV3-25, IL11RA, IL21R, IMPDH2, INAFM1, INAFM2, ING1, INTS1, INTS8, IRF2BP2, ITGA8, ITGAE, ITGAV, ITGB3BP, ITIH1, JADE1, JADE3, JAM2, JARID2, JMJD8, JTB,
KANK2, KAT6B, KAZALD1, KCNIP4, KCNK6, KHSRP, KIRREL1, KIRREL3, KLF4, KLHL13, KRABD5, KRT10, KRT14, KRT6C, KRTAP1-3, L3MBTL3, LAMA2, LAMC1, LARGE1, LBH, LDB1, LIAT1, LIN7A, LINC00308, LINC00317,
LINC00474, LINC00842, LINC00881, LINC00910, LINC00928, LINC00960, LINC01343, LINC01521, LINC01523, LINC01618, LINC01686, LINC01718, LINC01963, LINC01968, LLGL1, LMAN2L, LNP1, LOC100130815, LOC100132078, LOC100505501, LOC100505774, LOC100505786, LOC100507403, LOC100507562, LOC100653021,
LOC100996457, LOC284798, LOC400627, LOC403323, LOC644656, LOC728392, LOC730101, LRP4, LRP6, LRPAP1, LRRC14, LRRC23, LRRC72, LRRN3, LRTM2, LSM14B, LTBP2, LUC7L3, LUM, LUZP1, LYPD1, LYSMD1, MAGED1, MAGEH1, MAGEL2,
MAML1, MAN2C1, MANF, MAP3K3, MAP4, MAPK7, MARCHF2, MARCKS, MARCKSL1, MBD6, MBL1P, MDFIC, MED12, MED28, MEDAG, MEIG1, MEIS1, MEIS2, MEST, METTL21A, METTL22, METTL26, MEX3A, MEX3D, MFAP2,
MFAP4, MFGE8, MGAT5, MGP, MICALL2, MIDN, MIR124-1HG, MN1, MNS1, MOGAT2, MORF4L1, MPV17L, MRC2, MRI1, MROH8, MRPL23, MRPL48, MRPS6, MTCL1, MTHFD1L, MTIF2, MTMR6, MXRA7, MXRA8, MYB,
MYH10, MYH7, MYLIP, MYOCD, MZF1-AS1, NAAA, NAP1L1, NARF, NARS2, NCAN, NDE1, NDUFB11, NECTIN3, NEURL1B, NFATC2, NFIX, NGEF, NHSL1, NICOL1, NID1, NIPAL4, NKX3-1, NKX3-2, NLGN1, NMT2,
NMUR1, NOA1, NOL4L, NOP53, NOTCH1, NOTCH3, NPHP4, NR0B2, NR1D2, NR2F1, NR4A2, NRGN, NRXN3, NT5DC2, NTN4, NUBP2, NUCKS1, NUDT1, NUDT17, NUDT18, NUDT2, NUP214, NUP43, NXN, OAZ2,
OBI1, OBSL1, OFD1, OGDHL, OLFML3, OMG, OR1F2P, OR52A1, OR5AK4P, OR6A2, OR8G2P, OSBPL7, OSR1, OTULINL, P3H1, P3H4, P4HA3, P4HB, PABPC3, PALLD, PAOX, PAPSS2, PAQR5, PAQR6, PASD1,
PAX8-AS1, PC, PCDH7, PCDHB14, PCDHB15, PCDHB16, PCDHB7, PCNA, PCOLCE, PCOLCE2, PCSK5, PDE1C, PDE3B, PDGFRA, PDGFRB, PDIA2, PDIA4, PDLIM2, PDS5B, PEAR1, PEDS1, PENK, PER2, PEX11G, PEX6,
PFKFB1, PFKFB3, PGAP3, PGGHG, PHETA2, PHF1, PHF10, PHF2, PHF5A, PHOX2A, PIGK, PIK3C2B, PIK3R5, PIR, PITPNA-AS1, PITPNM1, PITPNM3, PJA1, PLAC9, PLCE1, PLOD1, PLPPR2, PLPPR3, PLXNB2, PLXND1,
PMEPA1, PMF1, PNRC1, PODN, POFUT4, POGZ, POLB, POU5F1P4, PPFIBP2, PPM1B, PPP1R14A, PPP2R5C, PPP3CB, PRB3, PRB4, PRDX6, PRG2, PRICKLE2, PRKCI, PRKD1, PRKRA, PROM1, PROSER2-AS1, PRPS2, PRPSAP1,
PRR14L, PRR3, PRRX2, PRSS30P, PRTFDC1, PTDSS1, PTGER2, PTGER4, PTGS1, PTK7, PTOV1, PTPRS, PTX3, PXMP2, PXYLP1, PYCR1, PYGL, QARS, QSOX1, R3HCC1, R3HDM2, RAB12, RAB15, RAB34, RAB40B,
RABL6, RAC3, RADX, RAI1, RAPGEFL1, RARRES2, RASL11B, RASSF2, RASSF7, RAVER1, RBBP4, RBM7, RBP1, RBPJL, RCAN2, RCN2, RDH10, RDH16, RECK, REPIN1, RFPL2, RFX1, RFX2, RHNO1, RHO,
RILPL2, RIN2, RIPPLY1, RNASE1, RNASEH2B, RNF145, RNF187, RNF32-DT, RNPEP, ROR1, RPIA, RPL10L, RPL15, RPL22, RPL27A, RPL28, RPL31, RPLP2, RPN1, RPS23, RPS27L, RSPH9, RTEL1, RTP1, RUSC1,
RWDD2B, S100A13, S100A4, S100P, S1PR1, S1PR3, SALL1, SALL2, SAMD5, SAP30, SCAMP2, SCN10A, SDC3, SDHD, SEMA3F, SEPHS1, SEPTIN9, SERINC2, SERPINE2, SERTAD3, SETBP1, SFRP1, SGCA, SGK1, SGPL1,
SH3RF3, SHH, SHISA3, SHISA4, SHROOM2, SIAH1, SIVA1, SIX1, SIX4, SLC16A8, SLC1A1, SLC1A4, SLC2A12, SLC35F1, SLC37A4, SLC39A1, SLC3A1, SLC48A1, SLC6A15, SLC6A6, SLC7A2, SLCO1A2, SLIT2, SMAD3, SMAD6,
SMAD9, SMARCB1, SMARCC2, SMC3, SMCO4, SMDT1, SMPD1, SMPX, SNAP25, SNED1, SNHG16, SNHG29, SNHG32, SNHG5, SNHG7, SNRNP200, SNX18, SOCS5, SOD3, SOX4, SPAG16, SPATA31F1, SPEN-AS1, SPESP1, SPHAR,
SPMIP8, SPOCK1, SRGN, SRPX, SRSF4, SSPN, SSTR5, SSX2IP, ST6GAL1, ST6GALNAC6, STAP2, STARD6, STH, STK16, STK38L, STMP1, STOX2, STT3A, STXBP6, STYXL1, SULF1, SULT1A1, SULT2B1, SUMF2, SUPT5H,
SV2A, SVBP, SVIP, SWI5, SYNPO, SYPL2, SYT15, SYT2, SYTL5, TAAR9, TAB1, TAF10, TAF15, TAF3, TBC1D8B, TBX3, TBX5, TCF3, TCF4, TCF7L1, TCFL5, TCTN2, TEAD2, TEKTL1, TES,
TESK2, TEX38, TFAP2D, TGFB1, THAP11, THAP9-AS1, THBS2, THBS3, THRB, TIMP1, TIMP3, TINAGL1, TLE3, TM4SF4, TMED9, TMEM145, TMEM171, TMEM221, TMEM223, TMEM255B, TMEM258, TMEM263, TMEM39B, TMEM47, TMEM52B,
TMPRSS4, TMSB15A, TMSB15B, TMT1A, TNFRSF10D, TNFRSF13C, TNFRSF21, TNFSF4, TOE1, TOMM22, TOP2B, TP53, TP53TG1, TPD52L1, TPRG1, TPT1, TRAPPC1, TRAPPC2, TRHDE, TRIB2, TRIM8, TRIO, TRPV4, TSHZ1, TTC19,
TTC3, TTC38, TUSC1, TUSC3, TVP23C, TWIST1, TYMS, UBXN6, UCN, UGGT1, UNC119B, USF2, USP22, USP3, USP44, USP46, VANGL2, VASN, VAT1L, VCAM1, VCAN, VLDLR, VPS28, VPS51, VPS9D1-AS1,
VTN, WAS, WASF1, WDFY1, WDR45B, WDR83OS, WWC3, XIST, ZBTB22, ZC3H12A, ZC3H4, ZC3H7B, ZCCHC18, ZDHHC20, ZFP1, ZFP36L2, ZFP62, ZFPM2, ZFTA, ZMAT3, ZNF184, ZNF257, ZNF268, ZNF300, ZNF362,
ZNF467, ZNF559, ZNF711, ZNF74, ZNF766, ZNF778, ZNF846, ZNF92, ZNRF4, ZSWIM1, ZSWIM7

Genes that go down (1488):
RGMB, HMGN4, GPBP1L1, PIGM, ATR, PNPT1, SP100, HAPSTR1, TBK1, PIGB, ADAMTS19, DNAJC15, IFI27L1, PDP1, VDR, STARD3, ITPRID2, MLLT11, TRIM14, TRAK2, IGSF8, LYSMD3, FSD1L, COMMD7, SLC52A2,
CDCP1, NUDT16, ZDHHC13, TAP2, PRMT6, GLMP, GSG1, ABRACL, C1QTNF2, PSEN2, RIPK2, SGTB, MIEF1, SERPINB2, ATOSA, MGA, CDC42SE2, ACAT2, MMAA, RASA3, TMEM161B, PML, NECAP1, RETSAT, DCAF4,
DNM1L, MAPKAPK3, EXOC8, UTY, SNX4, NNT-AS1, IFI16, SLC38A7, SUGP2, FAM91A1, DHX9, TUT7, AP1AR, PRPF6, ROCK2, DDX3Y, PINLYP, DUS3L, VPS35L, DNAJC11, SNX24, SLFN5, CCDC14, CDC16, MAP3K5,
STX3, DNLZ, LNX2, MCL1, PDHX, NAA35, SNX2, CRACD, MR1, UTS2B, RDH11, PDCD6IP, ATP8B1, SP140, PTRH1, SAMHD1, YTHDF3, STC1, SMG1, ABRAXAS1, XIAP, TMEM9B, RBMS1, MVP, HSPA14,
HYCC1, MAP4K4, SMURF1, CRMP1, PELO, VPS35, GALE, RAC2, LNPEP, BUD31, JAK2, ATG2B, CEP112, AIFM1, PPP1R15A, RAB11FIP2, ERCC4, ZNF320, HSD3B7, TSPAN17, MOGS, TANC2, BLCAP, CKMT2, RANGAP1,
TCEAL1, VTI1A, OAS2, ATP6V1B2, ISG15, CHN1, ITPR3, CAPG, DHX57, PLA2G15, CARD19, EOLA2, TRIM69, HERC4, WDR81, DNAJC3, LOC100996419, ZNF566, CALCOCO2, COG5, RTP4, PATL1, H2AC8, ENTPD7, PTPRK,
HSPB8, CLDND1, SEMA6A, OAS1, FAM114A2, KBTBD8, GAN, KIDINS220, MAPK14, GID4, STING1, PIERCE2, ZNF317, ABRAXAS2, MRAS, HSP90AB1, CDK20, CCDC125, FNIP1, TFRC, IFI27, ANKFY1, PCMT1, UBE3B, TM7SF3,
NCF2, ADTRP, TMEM126B, MAPRE3, PMPCA, MORC4, CXorf38, OGDH, LEO1, MAP9, NDEL1, MYO1E, HECTD1, NSMAF, LPCAT1, FAR1, CPNE3, ZNF600, TFPT, TMEM192, DUSP6, PIK3CB, GSDME, GK, EXD2,
RAB31, APOE, RBM3, SLC35A3, HEATR5B, RPGRIP1L, LINC01094, SYTL3, WARS2, DAG1, AIFM2, C4orf33, PDLIM4, POLR3C, SRR, VPS29, MAX, PPTC7, TTC12, SNAP23, GDF5, CTSL, RAI14, BLOC1S6, MCTP1,
CTSZ, TRPC6, MYL12B, PPP3CC, AGMAT, CNTN3, AFF4, SRP54, SERPIND1, ADCY7, POMT1, PRPF39, NAPG, MVD, SCD5, PSG5, TTC32, TRPS1, NFASC, SQOR, ARL6, TUBB6, NUMB, TRIP4, PICK1,
OGFRL1, VAMP3, RALB, AFG2B, USP53, XRN2, GET3, WDR47, DERL1, ABHD3, FAM219A, LIMA1, CYP3A5, TMEM259, SREK1IP1, PARP14, E2F7, POC1B, SLC33A2, CORO2A, UBE2E1, CLMP, P2RX5, MTMR2, RRAGC,
ZNF697, TOP6BL, MAPK6, CMAS, GPAT3, ARPC5, CSF2, ERC1, RYBP, LAMB3, IFITM1, ADO, ARL8A, NUDCD3, MFSD12, TENT2, COPRS, MSX2, ALS2CL, PTBP3, ITPKB, KDM5D, LYPLA1, FAM162B, FAHD1,
ATG7, MAD1L1, SYTL4, QNG1, ZDHHC21, CYGB, LYSMD2, BCAS4, ADAM10, TUBA4A, HOTAIRM1, TMEM208, PIK3C3, PPP3R1, CSPG4, USP9Y, CALHM6, ATP6V1H, SEMA4F, EPS8L2, FZD8, CSTB, TRMT2B, CORO2B, ZNF215,
CYSTM1, CLEC2D, SEMA3C, GFPT1, RALA, KDSR, ARPP19, SNX9, BPNT1, CPPED1, SCFD2, EPB41L5, SLC30A5, ABHD12, ATP6V0D1, EMC2, MMP3, GLOD4, HDHD3, MED24, SLC25A13, KIF5B, AREL1, PIGP, RUFY1,
EMC7, RABGEF1, TTC1, SUCO, TMEM154, THBD, NMD3, GYPC, JMJD1C, IFI44, FBXL16, ACBD5, GALK2, ST7, ARNT2, LSS, CAB39L, C7orf25, UQCC4, SNX6, CALB2, DHCR24, BCL2L1, H2BC8, MTMR9,
NEK3, KIFAP3, TRIB3, LOC90784, CERT1, XAF1, BICD2, NAGK, GNAI3, PPIF, DCTN5, POLR3A, IRS2, CIPC, GNPDA1, SLC29A1, TRAPPC2L, RBM34, ACSL5, AHNAK2, EPSTI1, KRT19, RANBP2, SHOC2, BMS1,
MAN2A1, CLEC2B, SLC31A1, CNDP2, PARP12, SH3RF2, ABL2, NUP42, HSPB2, WASHC5, FBXL3, TMEM50B, RMND1, BATF2, DLAT, SHC1, FAM131A, HSPA8, EPHX4, ATP6V0C, DNAJB14, PIK3AP1, KLHDC10, RAB11A, SAMD9L,
SPON2, SIRT7, EXOC5, STK32B, VMA12, VPS13A, ARHGAP12, EREG, YTHDF2, PANX1, BEX4, NPL, ZNF160, XRRA1, DEDD2, GMFB, ELP4, EHBP1L1, OASL, GPIHBP1, CYCS, SLC66A1, SLC15A3, HEATR5A, ANKRD28,
ATP6V1G1, GOLGA7, SLC39A10, ABI1, NARS1, TBC1D23, FKBP1A, HEATR3, LINC00667, PRXL2A, PALB2, CARS1, CYTL1, RHBDD1, TXNDC11, ELOA, FBXO28, CNIH3, FNIP2, LOC441601, PIGH, CNST, CTNNBL1, SLC60A2, SLC38A1,
ANXA3, ISG20, CRYZ, HES4, VPS26C, MAB21L1, DIRC3, CWF19L1, FDFT1, PANK4, PAK1IP1, STRIP2, IARS1, SLC2A8, SNRNP27, MTSS1, SPRING1, CCBE1, LINC01116, SYNC, MFSD8, COLEC12, ZFAND2A, DIS3L, ADAT1,
IL12A, CCRL2, RIPK1, ZNF365, DDX60L, AGO4, B3GNT2, RCAN1, NXPE3, NAPA, SLC25A51, INSIG2, TMEM140, SFT2D2, SCO1, VCPIP1, LINC00520, CARD8, TRAPPC11, SF3B1, TMEM156, RBM26, FYRD1, DPY19L2, STX12,
SBSN, PTPDC1, CAST, NDUFC2, ELOVL6, RNF149, CAPN7, LINC01128, NT5C3A, LY96, SLC2A3, DKK2, CHD2, BMP2, SLC22A5, NEU1, ZCCHC9, PLD6, RAP1GDS1, TCTA, KLC1, RHOB, SERPINB1, EIPR1, RGS7,
CMPK2, MAP3K20, RAB8B, EIF5A2, RANBP17, DNAL1, TYMP, ACER3, DGKG, ARMCX1, GPR107, PIP4K2C, NIPA1, UBE2W, LIN37, MAP1LC3B, POU2F2, MAP1B, GNB5, CCNYL1, CLMB, H1-0, RCAN3, ATP6V1E1, KPNA5,
C1GALT1, RAB6B, ETS2, DGKA, TRIM21, CYB5D1, NEO1, SERAC1, MRPS28, POGLUT2, BTBD1, MYOZ2, RTCA, JADE2, SLC23A2, ZFP82, RPS6KC1, SLC39A4, MTERF2, CDH4, CDC37, RETREG1, CFLAR, MIMS1, FRMD8P1,
FOXN3-AS1, TDRD7, CREBL2, ETNK1, KLHL27, SLC25A4, IFIH1, PMAIP1, TIMCC, EBLN3P, UBXN7, RNF7, LIPG, SCG5, JOSD1, CCDC107, FLAD1, SLC31A2, TRPC4, TTLL5, ZNF585A, CRYM, TLCD5, MYD88, ANAPC13,
DHRS7B, SPNS1, RALGAPB, FEM1C, COPA, RRN3P2, PI4K2B, LYST, UBE2F, NSDHL, CCDC25, FLVCR1, IFIT3, MINDY2, APOBEC3F, APBA2, MAP4K3, PTPRR, CLIC4, RBPJ, H2BC21, NLGN4Y, BHLHE41, ANKRD29, CEP89,
IL24, AMPH, CPEB2, ADCK2, TMOD3, ANKRD46, STEAP2, GLMN, FAIM, OCRL, RGS20, NEDD4, SCRN1, CCDC149, ERG28, SS18, KLF6, PRPS1, CCDC43, LIPA, YIPF1, STXBP1, BMPER, TMBIM1, LOC100507477,
MBTPS2, FMNL2, PRPF3, OCIAD2, ITGA3, CYP4V2, ATG4A, MAGI2, VPS26A, ZNFX1, EIF2AK2, MGLL, NAV2, SLC22A4, ITCH, GNB1, STX7, TXLNGY, TIMM22, TGFBRAP1, SLC28A3, GPR68, TMEM41A, LOC100507507, MAFF,
LRSAM1, ADPGK, ITGBL1, ARMCX5, CINP, UVRAG, CFAP299, PRKG1, PRELID3A, FSTL3, ZNF281, KYNU, ALKBH6, SFR1, HOXA7, C12orf76, SP110, MOAP1, PROSER2, B3GALNT1, SAMD9, DTX3L, TRIM2, KIAA1549, SUGCT,
RICTOR, NDFIP1, PSPC1, MRPS35, FERMT1, TMEM62, SLC25A43, PAQR3, DDIT3, MRPL44, HMOX2, ZNF573, LYSET, HEMK2, TM4SF1, PANK3, FADS3, DNAAF11, FAM20B, FICD, ARL8B, ARL6IP5, KIAA1217, IFIT1, CBLN2,
ZBTB43, PUS7L, IL6ST, ACTR2, MIER3, CUL2, M6PR, RPAP3, TNFSF13B, DHRSX, HK2, RNMT, RRAGD, NGF, TUBA1A, NUDT13, DUSP5, DLGAP1-AS1, PSME4, MAP2K4, SOAT1, WNT16, MOSPD1, MT1M, DHDDS,
U2SURP, SETX, ASPHD1, C21orf91, GAPLINC, SPATA4, CITED2, KATNAL1, ARID4A, DUSP10, ABHD13, FBXL2, DNAJA1, SHC3, SQLE, PPP1R3D, PNPLA3, EXPH5, USP32, NRROS, CUL4A, SLC16A6, TRIM33, SLC49A4, USP35,
EFL1, SLC35G2, PLAA, CFL2, ARHGAP25, LRRC34, BORCS8, ANKRD13C, SLC16A4, LOXL4, BEX1, USP14, CPEB4, COQ9, TPRG1L, MIGA1, MLKL, GIGYF2, RGS17, QDPR, TNFRSF10A, RCOR3, SPCS3, SLC12A4, SNHG20,
TUBB2A, CNOT1, PACC1, NRIP3, NLRC5, CRYL1, EXOC2, HIGD1A, CAMK2D, MX1, MAPK13, APC, UTP3, OAF, PTPN12, IDE, RIMOC1, RIMS2, LRRC2, DHTKD1, ETHE1, BPGM, SLC39A9, CDK17, PRELID3B,
GPNMB, SLC35F3, CLCN3, KITLG, RAP1GAP2, GAS6, IRAK2, GBP1, TAP1, FGF2, GTF2I, ME2, RAB5C, RASAL2, UEVLD, FERRY3, ACSL1, SHTN1, RNF115, CCDC6, HIPK3, API5, TNFRSF1B, SPG7, EVC2,
FMR1, PTGDS, STAT1, FDPS, UQCC1, BLVRA, KCTD4, SNX16, SCUBE2, ATP6V1A, ULK3, NDFIP2, SLC27A4, DSG2, MLH3, SLC35F5, SLC36A1, TRIM6, TGFBR3, ERMARD, ALAS1, GTF2H1, ZFYVE26, DAB2, NDRG3,
MAMDC2, USP10, PRDM4, PAG1, APBB2, ASB2, DNAAF4, TMEM200A, FGD4, HCFC2, EPHB1, OTUB2, ZMYM6, PPP2R1A, ARF1, FAAP100, LACTB, WHAMM, GDF15, PLCXD1, TMEM267, CASD1, GPATCH11, SCARB2, PECR,
KIF2A, IL13RA2, MSMO1, PPP1R7, MTHFD2L, MTMR1, INSIG1, HDAC9, NFATC2IP, ACOT11, HCP5, PHKA1, MME, FUCA2, TTTY14, TMCO4, MTM1, PDE12, SDAD1, MYPN, LRRC15, FPGT, RRP12, PRELID2, GANC,
LOC100499489, SYNJ1, RSF1, MIEF2, SPRYD7, FAM199X, LINC01588, TNIK, SLC4A7, FAM167A, ARHGAP24, ZNF44, RNF169, SCML1, GOT1, OSGIN2, PGM3, ZNF562, LAMA1, MIB1, ZFP28, RNF19A, SLC37A3, EVI2B, BNC1,
B3GAT3, OSTM1, TCAIM, FOLR3, DENND3, DORIP1, TOLLIP, KLHL12, UCP2, RIGI, GSAP, RSAD2, MX2, USP31, OSBPL3, ARL2BP, CPSF2, MICU1, CTSK, PSMG4, TRAF5, MLLT10, FRS2, DOCK7, DIP2C,
CCN3, UNC50, TRIM13, POR, GABRA5, ZC3H12C, STEAP1, FER, SPTY2D1, CYB5R4, CD72, VPS33B, GIT2, ZCCHC2, PTER, ANXA10, SEC22C, DGKI, DUSP23, DYNC2H1, ADAP2, ANKLE2, ADAR, CDA, IRAK4,
EXOC1, ITGA5, NFU1, NMI, ABR, RAB3GAP1, ARFRP1, CARD6, DAGLB, GFM2, KPNA1, SPAG1, ATL1, UPP1, GPANK1, LOC374443, INPP4B, OXSR1, FARP2, KLHL42, ZUP1, METTL13, VAC14, GIN1, CD109,
ZNF438, DGAT2, CCDC93, FKBP15, NSG1, SLC71A2, ZNF622, HCG18, HM13, LPIN1, NDUFAF1, YTHDC1, IFIT2, C3orf52, NOP10, ZNF480, PTCD2, SLC9B2, EPB41L1, IKBKB, LGR4, ORMDL1, TTC29, RITA1, DDIT4L,
NCOA3, MFN1, CD58, OXR1, HK1, ABHD5, ATG16L1, WNT5B, TUBGCP5, UQCC5, JAK1, NUP50-DT, RELCH, SLC20A2, ECD, XPO7, SPP1, NDUFA12, SLC43A3, MRS2, GTF2F2, CHIC1, SLC4A8, ANAPC7, UQCC6,
SIN3B, NFS1, PKN2, FBXO6, NOTCH2, SGMS2, SLC35C1, SNX8, FADS1, NEGR1, DCAF17, CUL4B, OAS3, CRNKL1, PAFAH2, ABCC3, IDI1, SYNE3, RC3H2, CAPRIN1, SGPP1, PRKCD, SLC66A1LP, FCMR, COG3,
ACOT4, BTRC, STAG2, ALDH9A1, OGA, ARHGAP21, CACNA2D1, PRUNE2, EBP, DCTN4, USP15, BDH1, KIAA0753, LARP1, NAV1, UAP1L1, SFXN3, GCNT2, RAD50, MCU, TRAK1, ABHD6, NSRP1, NEK1, ESF1,
PAFAH1B1, FAM219B, CD9, NME6, LYN, SERHL2, HECW2, TRIM63, PKIB, RABEP1, HOXB5, AP3B1, ZNF880, ABCG2, ZNF24, MPZL1, USP38, HIF1A, ANPEP, IVL, MED7, DCAF10, CST6, SLC19A2, CEP104,
UHMK1, SLC35D1, TUG1, ENDOD1, ATP2B4, NMT1, SETDB2, MAPK1, APBA1, OXTR, MST1, ARRDC4, ADORA2B, SC5D, GBP3, RAB10, PDCD10, HSPA4, OSBP, PGM5, NPC1, RNGTT, GFM1, MRPL35, TBC1D2,
IGF2R, PCGF5, TMEM135, COA7, PPP4R4, ABHD10, HMGCS1, CTSB, RNF6, SIGIRR, ZNF280B, ADRB2, LINC00513, NIT2, CAHM, TTTY15, PUS10, BTN2A2, CCDC22, UBASH3B, TRIP12, DHX58, ZBTB6, THEMIS2, RAB6A,
TBCE, VPS33A, COMMD8, EDEM3, MANEA, POLR3F, FYTTD1, GNB4, LINC02901, MROH1, STK17B, ELMO2, PRKAA2, ATP6V1C1, PRDM10, PDZD8, UBA6, ADGRL4, AMPD3, IRF7, TRNT1, BST2, HERC5, FAS, CCNT2,
CACHD1, UBXN8, PLEKHO1, GOLM1, TTC7B, CTNS, LINC00973, MRPS31, PVR, CCDC30, BANK1, ZNF518B, MOCOS, KLF5, XRCC4, RPGR, SMIM29, SEC23B, IFI35, CHMP2B, FLNB, LOC100130938, PYCR2, TDRP, PCYT1A,
OAZ3, CLDN1, EPS15L1, ITGB3, CDK5, LINC00968, CHRNA1, MREG, AVL9, HYCC2, CARS2, DLD, ERAP2, GNPDA2, TMEM106A, AP1S3, IFIT5, DNAJB4, KCNJ15, MT1F, SHISAL1, EFR3A, ABHD2, SCIN, CAMSAP2,
CFAP251, EPG5, ATP6V0A1, HOXC6, PRP4K, SLC39A13, PDGFC, MISO1, ARFGEF2, SH3RF3-AS1, EIF6, FLOT2, HMGCR, SEC22A, ZNF274, STARD13, THEM4, TRAPPC6B, PSEN1, NEXN-AS1, ENOSF1, MINDY3, ADH5, SWAP70, PNMA2,
ACTR1A, SOWAHC, EHF, EIF1AY, MEGF9, ARHGEF28, P2RX4, ZNF197, ANO10, AP5M1, PF4, LIG4, TSPAN10, GSKIP, CFAP97, SNHG18, PYROXD1, LRRC37B, RAD17, CAMTA2, SLC25A30, GMPR, MTARC1, BFAR, SAP30BP,
SLC35D2, PPM1K, H4C8, LMBR1, LAMTOR3, CXCL11, ENPP4, LINS1, TRPV2, STK10, TXNRD2, PTCHD3P1, RPS4Y1, STRIP1, CHM, VRK2, CLCN5, BBS7, POLK, PLEKHB2, SELENOS, ARFGEF1, TMEM33, CEP250, AIMP1,
IFI30, CYP51A1, SLC15A4, TP53RK, TOM1, RBBP9, EZR, UGCG, HSPA9, ZNF132, HPS5, C1orf115, ZNF451, SP140L, LARP4, PHF11, PLEKHM1, TLCD3A, ATP1B1, MET, ATP13A3, RAB7A, HERC6, VPS8, SLC22A15,
CD163L1, SERP2, HABP4, RAB18, BCAT1, PBX2, TRIM25, TRIB1, XDH, MLPH, NUDT9, ASB5, ANKIB1, BCL2A1, PRKG2, TRIM58, ASAP1, FHOD3, GALNT3, AKAP8L, ZNF654, IFI44L, DYRK3, TRAM2, KICS2,
QRSL1, PARP10, PDE4DIP, DUBR, GPKOW, THAP6, MED17, ATP2B1, ADGRE5, CAB39, LINC02381, DISP1, TSPYL5, UPRT, PIK3C2A, RGS3, L3MBTL2, SELENOI, GTF3C3, MCOLN1, ELOVL4, SCFD1, ATP6V1D, MFAP3, DDX60,
ACTRT3, OAT, RAB3GAP2, ERICH1, DDX19A, BUD23, RGS19, MPC2, HTR7P1, LIF, LAP3, C5orf22, PRKAA1, IFT56, DMAC1, SERTAD2, JUN, RMDN1, LPXN, TFG, ZFY, KAT2B, PPP1R2, RRP7A, ANTXR1,
SERPINB8, CTNNA1, ACBD3, SPIRE1, RALGAPA1, PARP9, FAM234B, MORC2-AS1, ATP6V0B, PRKY, FOXQ1, RBM48, SPSB2
